Organism: Homo sapiens
Source: Enrichr library LINCS L1000 Chem Pert
Set type: genes differentially expressed after treatment with a drug or compound
Resource: https://clue.io/

Up-regulated or higher (77):
AASS ABCA4 ACAT2 ACVR1 ADCY2 ADH5 AKT1 ANXA4 AP3D1 APC APC2 ATF4 ATXN10 BIRC2 BRAP BTD C19orf53 CACNA1G CCDC144A CCNB2 CD300A CDC42EP1 CDKN2D CEP170 CEP57
CEP76 CILP COL4A1 COLGALT2 CPD CUL9 CYLD DNAH9 EIF3M ERAL1 ERAP1 FAIM FBXL12 FCER1G FKBP1A FLJ42627 FOLR1 FOXG1 GADD45B GHR GRN GTF2H3 GYPA HCRT HS3ST3A1
IFT122 KCNJ12 KIR2DS5 KLHL21 LARP1 MTF2 NKAPD1 NOSIP PAX4 PDGFRA PHKA1 PLCE1 PLS1 PSMB8 PTN RABIF RHOV RNASET2 SDHB SEC63 SIRT3 STIMATE TANK TCP11L1 TLCD3A
UGT8 USP15

Down-regulated or lower (43):
- AFF1 (ALF transcription elongation factor 1)
- AMDHD2 (amidohydrolase domain containing 2)
- AP1S2 (adaptor related protein complex 1 subunit sigma 2)
- ARHGAP25 (Rho GTPase activating protein 25)
- ATP2B1 (ATPase plasma membrane Ca2+ transporting 1)
- ATP5MJ (ATP synthase membrane subunit j)
- ATP9A (ATPase phospholipid transporting 9A)
- AURKA (aurora kinase A)
- CACNA1I (calcium voltage-gated channel subunit alpha1 I)
- CHIC2 (cysteine rich hydrophobic domain 2)
- CPPED1 (calcineurin like phosphoesterase domain containing 1)
- CYSLTR2 (cysteinyl leukotriene receptor 2)
- DCSTAMP (dendrocyte expressed seven transmembrane protein)
- DKK3 (dickkopf Wnt signaling pathway inhibitor 3)
- DPF2 (double PHD fingers 2)
- DUSP11 (dual specificity phosphatase 11)
- FASTKD1 (FASTK mitochondrial RNA regulator 1)
- HUNK (hormonally up-regulated Neu-associated kinase)
- HUS1 (HUS1 checkpoint clamp component)
- IL17RC (interleukin 17 receptor C)
- INO80B (INO80 complex subunit B)
- INTS9 (integrator complex subunit 9)
- KCNA2 (potassium voltage-gated channel subfamily A member 2)
- KCTD14 (potassium channel tetramerization domain containing 14)
- LPGAT1 (lysophosphatidylglycerol acyltransferase 1)
- MELK (maternal embryonic leucine zipper kinase)
- MTCL1 (microtubule crosslinking factor 1)
- MVB12B (multivesicular body subunit 12B)
- NALF2 (NALCN channel auxiliary factor 2)
- NCR1 (natural cytotoxicity triggering receptor 1)
- NUBP2 (NUBP iron-sulfur cluster assembly factor 2, cytosolic)
- PDE4DIP (phosphodiesterase 4D interacting protein)
- PHC1 (polyhomeotic homolog 1)
- PIN1P1 (peptidylprolyl cis/trans isomerase, NIMA-interacting 1 pseudogene 1)
- POLR2I (RNA polymerase II subunit I)
- PPP2R5D (protein phosphatase 2 regulatory subunit B'delta)
- PRNP (prion protein (Kanno blood group))
- PTPRC (protein tyrosine phosphatase receptor type C)
- SRCAP (Snf2 related CREBBP activator protein)
- TAX1BP1 (Tax1 binding protein 1)
- ZEB1 (zinc finger E-box binding homeobox 1)
- ZSCAN18 (zinc finger and SCAN domain containing 18)
- ZSCAN2 (zinc finger and SCAN domain containing 2)

Set: CPC006 HCC515 6H-pac 1-10.0
